Gene set: hydroxyachillin-2157
Species: Homo sapiens
Database: Harmonizome dataset CMAP Signatures of Differentially Expressed Genes for Small Molecules
Set type: small molecule perturbation
Association: gene-small molecule associations by differential expression of gene following small molecule perturbation
Measurement: gene expression by microarray

Increased expression (97):
CAMKK2, NDNF, MED25, UBA6, CHST7, TPD52L1, SLIT2, CD47, DNAAF11, GPR137, ZNF32, MLLT3, SOX4, KRAS, TSPAN31, IFIT5, HECW1, SLC24A1, APAF1, OR2F1, FCAR, DCAF1, CYRIA, IL6ST, FAM168A,
RGS5, F2RL3, AAGAB, UBR2, USP22, UBR4, CRKL, BCAS3, IRF4, LOC257152, NUMA1, ZCCHC24, GLE1, ACACB, PTAFR, PTPRN2, PLA2G3, PLD1, ANXA2P3, BMP2, NUDT18, RRBP1, LRCH4, NDRG2, IFI6,
PIP4K2B, GTPBP1, PYGB, GNB1L, UPF3A, SIGLEC7, NR3C2, EPS8L1, PHC1, CSRP2, ENTPD7, SRPK2, UTP14A, NDUFA2, GPR153, THAP9, POFUT2, ZER1, TRIL, ZNF224, PFKFB4, PRKAR2A, SPART, DHRS7, ATAD2B,
ABHD2, KLC2, TRIM23, CUL2, IL27RA, STS, PPARD, SPHK2, MAP1A, PPP5C, PDE6H, MFAP3, SKP2, EIF1, PSG11, SMPD1, H4C5, KRIT1, AHNAK2, YTHDC2, BSDC1, GFOD2

Decreased expression (98):
PER3, DNMBP, GSDMD, BHLHE41, USP19, LTBP2, CCDC106, ETV4, CCDC186, EDAR, OR7E47P, ALPK1, GABRB2, CDKL3, APOBEC3C, KLF1, RFNG, WDCP, TAF13, UNC119, GTF3C5, LOC390998, SLC22A5, IFT70A, MYOZ3,
TAGLN, PSKH1, FBRS, SIGLEC15, CCDC85C, NKX3-2, ARG1, KCNMB4, HP, CAPN5, MMP9, ZFHX2, FKBP5, SHPK, DDN, A2M, AXIN1, CLCF1, PPP1R3C, SNAI1, ZNF492, AIM2, STON1, FRMD1, CD70,
ITGA10, CLEC2D, P4HA2, SCD5, PIPOX, RAB11FIP5, CILP, MCC, TFF2, TMEM212, LZTS3, HPSE, ZNF41, TOLLIP, MRPL28, LIME1, DOK5, KHDRBS3, RNF39, A1CF, CIDEB, MPP3, TRAF2, THBS3, GPR27,
FOXC1, SOCS7, GLI3, MLPH, TBXAS1, SALL2, SLC67A1-AS, H2AC14, CD34, EXOSC1, CHRNA9, ATAT1, CNTN1, CYP17A1, ZNF185, HEMK2, URM1, RAC3, THEM6, PKIG, LINC03124, GIT1, NBEAL2
